CPC006 HCC515 6H-mk-2206-10.0
Homo sapiens, Enrichr library LINCS L1000 Chem Pert

Set type: genes differentially expressed after treatment with a drug or compound
Resource: https://clue.io/

Up-regulated or higher (23):
LEPR, INF2, FBXO9, CA12, CNPY3, ARHGAP28, CDK1, BBIP1, DENR, ANXA2P1, DNAH3, NOL7, NOTCH1, GNAI3, DSG2, ASGR2, BCL2L10, BATF, ING1, ASMT, CBFA2T2, DEFB1, NAXD

Down-regulated or lower (23):
ABCG1 AGFG2 CENPC CLCA2 DDX18 DTNA ERG FOXC2 GATA3 GBA1LP HADH HADHA HAVCR1 HNRNPL HOMER2 HTR3A KIF18B L1CAM NPAS2 NREP SMYD3 TCEA1 TMEM109
